# AURKA.AURKB PCLB002 HA1E 24H:BRD-K72703948:10

Organism: Homo sapiens
Source: KEA3, L1000FWD kinase drug targets library
Content: genes that change under drugs that target the kinase (L1000)

Genes (463):
LMO4 MARCHF6 DDX3Y RBCK1 DUSP4 KLK3 MAGED1 RTN2 RETREG1 ODC1 EBLN2 SCUBE2 ID2 ALB TM2D3 MMP2 CHST2 CRNKL1 TG PLEKHF2 ABAT IL7R HEXB EVI2A RPS11
TDO2 CD1A CCN3 COL6A1 DNMBP DCLK1 RGS2 TFAP2A MPHOSPH6 SLC35F2 KIF5C TMT1A CSNK2A1 KDM4B RELN VAMP5 GSTA1 GOLGA8H PON2 ZEB1 MGP ELOVL6 SLC75A1 RRAGD SMARCA4
FBXO21 IGSF3 HOOK2 INPP4B GALNT12 HIRA GPC3 TFF1 MMP10 RASSF2 NIBAN1 GASK1B TUBB6 CXCL5 CCL2 SLC1A4 PDCD4 PSMF1 CNOT4 TUBB2A ITGB5 PADI2 KLK2 KANK1 CPVL
ETV1 MMP7 FLRT3 NAV2 PDZK1 CXCL13 CALHM2 ZNF329 DUSP3 NAT1 CARD10 AMFR KRT16 DBP SNRPB EFR3A ST6GAL1 JCHAIN SLC12A2 KDM5D PDXK PLCB1 SERPINE2 LCP1 PID1
ABCG1 NME4 FGFR3 DIRAS3 SPDEF EHD1 CRP SATB2 NFATC3 PLEKHB1 COL14A1 CBLB MAP1B S100A7 MMD GNAI1 DAAM1 ETNK1 MXRA7 LPCAT1 DYSF EPHX1 CREB3L2 IKZF1 CYB5A
SLC1A1 LRRC17 GPER1 NPC2 MREG IL32 GOLGA8A TGFBI COL3A1 EMP2 EHD4 ATP2A2 SELE VEGFA ID3 CPM ZNF185 EPOR LAMA4 SYBU TNFAIP6 VAT1 LGALS3BP FOSL1 RXRA
BAG2 SLC67A1 CRYAB NETO2 DEFB1 ACP5 CYBRD1 DNAJC12 CAPN3 ETV5 S100P RHOBTB3 AKR1B1 STS AKAP13 CST3 SLC7A8 TYRP1 OLFM1 ID1 HIGD1A GLI2 ITGA8 S100A9 MAP2K3
ZCCHC14 PEBP1 AZGP1 IGHD ACAT2 STUB1 IRS1 PRKAR1A KLHL2 CD1E NPY1R RTN1 RPS4Y1 TCTN1 ADAM8 PROM1 GALNT3 PHKA1 PLCB4 TSPYL5 LIMCH1 FCGBP MSMB EFNB2 MMP14
GOLGA8B SMC1A FMO2 ICAM1 IGF2BP3 ALOX5 FADS3 SLC16A6 FOXA1 DSTN SH3BP4 CAST PLPP2 KCNMB1 IGFBP5 PAK1 CTTN SNAI2 CD44 SC5D MBTPS1 ABCA1 ZNF292 ENC1 GPRC5A
MAPK13 CTSB GALE GLRX IPCEF1 UST C2CD5 RBPMS NR2F1 ST3GAL5 AUTS2 PHLDA1 GREB1 KLHL9 MLLT11 CKLF IL1R2 SOX4 GCH1 ACP3 HSP90AA1 MT1E CBS CLGN GAS6
PRUNE2 SNX1 FUCA1 ADAMTS1 KCNJ2 CD38 THBS1 CDC20 TSC22D1 VCAM1 EFCAB14 SLC9A6 GUCY1A1 CALD1 PLAU NELL2 HOXB6 ESR1 DLC1 HMOX1 IGHM MYH10 CHIT1 SFRP1 CTSH
CCL5 KLK10 SLC15A2 GAL TNNT1 ISG20 CAPRIN2 HHEX ITM2A FGF13 IDO1 THY1 PKIA IGFBP3 GATA3 AKR1C3 KRT14 EFEMP1 CYTH1 P3H2 MSMO1 MSN HSPA14 PTGDS DIXDC1
NR1D2 PFKM CD24 RCBTB2 ADGRL2 NNMT SLC2A10 TGFBR2 PRPF4 TFPI2 CADM1 BEX1 SERPINB1 MEIS2 PLEC EFHD2 RND3 CDC42BPA TIAM1 PDHX NEAT1 CXCL11 HMGB3 YBX3 PLAGL1
LTF STAT5B NRIP3 SUPV3L1 MSLN CSPG4 MAOB EAF2 AREG AXIN1 FLRT2 PTPRF FBP1 STAB1 HMGCS1 SEMA3B AKR1B10 MBOAT7 HSPA8 COBLL1 ANK3 CITED2 HNMT GSTM3 PDGFD
MEF2C KIT PBX1 PTGER4 FGFR2 PTGIS L1CAM RBM47 VPS35 MXD4 RHOB RPLP2 SNRNP25 LSS POLR3K PLPP3 TFF3 AQP9 HPGD MYO6 TSHR PDGFRL SLC27A2 MAN1C1 FOXO4
EEIG1 FAM3C UBE2J1 SUCLG2 S100A8 GNA15 EGFR SLPI RABGAP1L GPRC5B BHLHE41 ATF3 HOMER2 BAZ1A SERINC5 EPCAM NEBL SLC16A3 COL1A1 SLC25A36 SPINT2 EDN1 TXNDC9 ADCY1 MYO1B
NRGN ITPR1 PHYH APOA2 GPR137B ABHD4 SOD1 HDAC2 MELK TNFRSF11B CRISP3 SULF1 ST8SIA4 PAK1IP1 CDKN1B GATM OXA1L PIGB SLC3A1 STAR NDN FAIM ELOVL5 SORBS1 OLFML2B
NEDD9 RBP4 NDNF SRRM2 CISD1 IER5 CHORDC1 SPG7 GJA1 RNASE1 FN1 MAF SAMD4A IDS ADAM28 KCNJ15 IFNGR1 NXN COL15A1 TFAP2C TOX SMAD3 GZMK CYRIA HLA-DQA1
IL33R BCL6 TNFAIP3 SPINK1 EMP3 TNFRSF1A COL6A2 SLC47A1 JMJD6 GATA2 F13A1 TMEM164 BIRC3
